CPC008 VCAP 6H-ncgc00167097-01-10.0
Homo sapiens, Enrichr library LINCS L1000 Chem Pert

Set type: genes differentially expressed after treatment with a drug or compound
Resource: https://clue.io/

Up-regulated or higher (30):
- DCP1A (decapping mRNA 1A)
- PKLR (pyruvate kinase L/R)
- TPI1 (triosephosphate isomerase 1)
- SSTR3 (somatostatin receptor 3)
- CD24 (CD24 molecule)
- ALDH3B1 (aldehyde dehydrogenase 3 family member B1)
- DICER1 (dicer 1, ribonuclease III)
- BCAM (basal cell adhesion molecule (Lutheran blood group))
- RPL18 (ribosomal protein L18)
- ERG28 (ergosterol biosynthesis 28 homolog)
- EVA1B (eva-1 homolog B)
- H4C4 (H4 clustered histone 4)
- IDH2 (isocitrate dehydrogenase (NADP(+)) 2)
- CCDC33 (coiled-coil domain containing 33)
- CCDC40 (coiled-coil domain 40 molecular ruler complex subunit)
- PLXNA1 (plexin A1)
- MYDGF (myeloid derived growth factor)
- IL1R1 (interleukin 1 receptor type 1)
- KCND2 (potassium voltage-gated channel subfamily D member 2)
- EDA2R (ectodysplasin A2 receptor)
- HOMER2 (homer scaffold protein 2)
- ERC2-IT1 (ERC2 intronic transcript 1)
- IFT74 (intraflagellar transport 74)
- NPR1 (natriuretic peptide receptor 1)
- CLCA2 (chloride channel accessory 2)
- ASGR2 (asialoglycoprotein receptor 2)
- SLC3A2 (solute carrier family 3 member 2)
- VAT1 (vesicle amine transport 1)
- SIKE1 (suppressor of IKBKE 1)
- ALG6 (ALG6 alpha-1,3-glucosyltransferase)

Down-regulated or lower (11):
HTR5A RSU1 GTF2E2 NAXD CA14 CLDN5 ARHGAP28 ABCC6 HAVCR1 DTNA ITIH4
